CPC002 HA1E 6H-nsc 632839 hydrochloride-10.0
Homo sapiens, Enrichr library LINCS L1000 Chem Pert

Set type: genes differentially expressed after treatment with a drug or compound
Resource: https://clue.io/

Up-regulated or higher (104):
ACTB, ALDH3A1, ALDOC, AMT, AMZ2, ANXA2P1, ANXA2P2, AP1S1, AP2S1, APOE, ARHGEF6, ARL6IP1, ASPH, AURKA, BAP1, BCL6, C5, C6orf120, C6orf47, C6orf62, CA4, CASP6, CCL25, CCR9, CD3G,
CD4, CDV3, CEP104, CEP170, CEP57, CEP63, CMAS, COL1A1, CRYGC, CST8, DAZAP2, DEFB1, DHRS12, DICER1, DTNB, DUSP3, DUSP7, ECD, EDA2R, EIF1AX, ELAVL1, ERLIN1, ESR1, FBXL12, FN1,
FOXC2, GINS2, GPR22, GPX1, HDAC6, HEMK1, HHLA1, HNF4G, HNRNPH2, HSP90B1, HSPH1, IGHM, INVS, ITGB3, ITPR1, JPT2, KIF5C, KLC2, LAP3, LHX2, LOC100505650, MAP1A, MAPRE3, MELK, NPEPL1,
NR0B1, NR0B2, NR3C1, NRG1, OTUB1, PHGDH, PHKB, PKLR, PLCB3, PLXNA1, PMAIP1, PRPF18, PTK2B, RAB11FIP2, RAD50, RASL10A, REEP4, RNF34, RPA1, SMC1A, SOX11, SYNGR3, TAF4, TCP10L3, TCTN3,
UBE2C, WNT7A, WSB2, ZNF586

Down-regulated or lower (43):
ACSBG1, COL6A1, TUBB6, FAM50A, ID3, DUSP4, RALGDS, EPOR, SLF2, ACAA1, BCL6, NRXN2, CCR4, GGA1, CD7, CPEB1, EPB41L4B, UBE3C, CD24, NAV2, IGF2R, C1QL1, ZNF821, DDX43, CHKA,
ASGR1, ATXN2L, ENOPH1, CNOT4, CASP3, EIF1, ARID5B, GDPD5, JADE2, LYRM1, CACNA1I, ERN1, COPZ1, AASDHPPT, CREBZF, ID4, RADX, CSNK2A1
